Gene set: CPC005 VCAP 24H-paxilline-10.0
Species: Homo sapiens
Database: Enrichr library LINCS L1000 Chem Pert
Set type: genes differentially expressed after treatment with a drug or compound
Resource: https://clue.io/

Up-regulated or higher (5):
- ATP6V1D (ATPase H+ transporting V1 subunit D)
- ARID1A (AT-rich interaction domain 1A)
- KIF20A (kinesin family member 20A)
- HNRNPL (heterogeneous nuclear ribonucleoprotein L)
- AGL (amylo-alpha-1,6-glucosidase and 4-alpha-glucanotransferase)

Down-regulated or lower (11):
NRF1, CLEC7A, MARS1, KXD1, NRTN, ING1, DYRK1B, OR10J1, BMP3, LSM14A, RFC2
